# LJP006 HS578T 24H-BMS-387032-0.37

Organism: Homo sapiens
Source: Enrichr library LINCS L1000 Chem Pert
Set type: genes differentially expressed after treatment with a drug or compound
Resource: https://clue.io/

Up-regulated or higher (160):
COL4A5 RARRES2 FPR3 IL1R1 CILP COL11A1 AMFR GPC4 NQO2 NCF2 ST6GALNAC5 DENND1B NMU CAMP PDE2A PARP8 TMPRSS3 SELENOP KRT8 PLLP TF COL4A6 SERPINA1 IDS ALOX5
CPE SPINT1 PGGHG FGFR3 CFD F11R F13A1 IL1B ACKR3 DUSP4 C3AR1 KCNMB4 GAB2 IER3 GHR COL10A1 BIK TYROBP SAMSN1 HLA-DQA1 CSF1R VTCN1 KRT19 FCGR3B CXADR
TIMP3 EGR1 KCTD14 TPSAB1 IDO1 SEPTIN6 AOC1 CYBB LCN2 CD9 NR4A2 TPD52 GUCY1A1 DACH1 XIST PLS1 TPSB2 ADH1B FPR1 EFEMP1 SERINC5 DHRS2 ITM2C ALDH6A1 GPNMB
CLEC7A GALNT6 CD3D EPB41L4B TSPAN7 S100A8 H1-2 LSR CXCL8 ATF3 RNF130 KIF5C SFRP4 FBLN1 BTG2 EGF HLA-DPA1 ZNF331 SH3GL3 HGF CCL20 NR4A1 RAB25 GPM6A COBLL1
FGL2 ALDH5A1 SPON1 PERP MAOA EXPH5 RBP4 C3 LST1 FCER1G PRKAR2B SCNN1A MXI1 ST18 CD46 AQP9 SORL1 SYNGR2 PLBD1 SERPINF1 C5AR1 SOD2 IL7R SULF1 MFAP5
EGR3 G0S2 CLIC5 CREB1 GNAI1 ASPN MXRA5 FRY VNN1 SERPING1 BCL11A VAMP8 PRKCQ ERBB4 KRT18 PLA2G2A AQP1 LTBP1 PDLIM3 BLNK CLC FOS ADIRF FOSB CLIC2
RRAGD EIF5A VAV3 HLA-DQB1 LAMP3 FYB1 PDE9A KDM5B FZD5 STAP2

Down-regulated or lower (82):
- SCAND1 (SCAN domain containing 1)
- DNAJA1 (DnaJ heat shock protein family (Hsp40) member A1)
- RPS4Y1 (ribosomal protein S4 Y-linked 1)
- GABRP (gamma-aminobutyric acid type A receptor subunit pi)
- RAE1 (ribonucleic acid export 1)
- TCN1 (transcobalamin 1)
- KRT81 (keratin 81)
- SEC14L1 (SEC14 like lipid binding 1)
- PEX11A (peroxisomal biogenesis factor 11 alpha)
- KRT6B (keratin 6B)
- MACF1 (microtubule actin crosslinking factor 1)
- MARCKSL1 (MARCKS like 1)
- CALML3 (calmodulin like 3)
- TM4SF1 (transmembrane 4 L six family member 1)
- H2AZ1 (H2A.Z variant histone 1)
- CSE1L (chromosome segregation 1 like)
- HMOX1 (heme oxygenase 1)
- PDE4DIP (phosphodiesterase 4D interacting protein)
- KANK1 (KN motif and ankyrin repeat domains 1)
- HSPA5 (heat shock protein family A (Hsp70) member 5)
- JAK1 (Janus kinase 1)
- NR2F2 (nuclear receptor subfamily 2 group F member 2)
- SRSF3 (serine and arginine rich splicing factor 3)
- MALL (mal, T cell differentiation protein like)
- IDI1 (isopentenyl-diphosphate delta isomerase 1)
- TSPYL5 (TSPY like 5)
- PRDX1 (peroxiredoxin 1)
- GLOD4 (glyoxalase domain containing 4)
- HMGCS1 (3-hydroxy-3-methylglutaryl-CoA synthase 1)
- ZIC1 (Zic family zinc finger 1)
- KRT14 (keratin 14)
- CALML5 (calmodulin like 5)
- RASA1 (RAS p21 protein activator 1)
- KRT15 (keratin 15)
- CDC20 (cell division cycle 20)
- DPYSL2 (dihydropyrimidinase like 2)
- TRA2B (transformer 2 beta homolog)
- MAPKAPK2 (MAPK activated protein kinase 2)
- EPS8 (EGFR pathway substrate 8, signaling adaptor)
- NRN1 (neuritin 1)
- ALDH1A1 (aldehyde dehydrogenase 1 family member A1)
- PHLDA1 (pleckstrin homology like domain family A member 1)
- GRB10 (growth factor receptor bound protein 10)
- MARCKS (myristoylated alanine rich protein kinase C substrate)
- TUBB (tubulin beta class I)
- MIA (MIA SH3 domain containing)
- IGFBP4 (insulin like growth factor binding protein 4)
- PCNA (proliferating cell nuclear antigen)
- CD44 (CD44 molecule (IN blood group))
- PCLAF (PCNA clamp associated factor)
- PTX3 (pentraxin 3)
- KEAP1 (kelch like ECH associated protein 1)
- PBK (PDZ binding kinase)
- DNAJB1 (DnaJ heat shock protein family (Hsp40) member B1)
- CLTA (clathrin light chain A)
- SEPTIN9 (septin 9)
- BLVRA (biliverdin reductase A)
- MPRIP (myosin phosphatase Rho interacting protein)
- TYMS (thymidylate synthetase)
- ARHGEF2 (Rho/Rac guanine nucleotide exchange factor 2)
- KIF20A (kinesin family member 20A)
- XBP1 (X-box binding protein 1)
- WSB1 (WD repeat and SOCS box containing 1)
- BLMH (bleomycin hydrolase)
- TIMM9 (translocase of inner mitochondrial membrane 9)
- BNIP3 (BCL2 interacting protein 3)
- PTTG1 (PTTG1 regulator of sister chromatid separation, securin)
- TXLNA (taxilin alpha)
- HSPH1 (heat shock protein family H (Hsp110) member 1)
- FOSL1 (FOS like 1, AP-1 transcription factor subunit)
- UCHL1 (ubiquitin C-terminal hydrolase L1)
- PLIN2 (perilipin 2)
- PSMG1 (proteasome assembly chaperone 1)
- UBE2S (ubiquitin conjugating enzyme E2 S)
- STXBP1 (syntaxin binding protein 1)
- OXA1L (OXA1L mitochondrial inner membrane insertase)
- DDX3Y (DEAD-box helicase 3 Y-linked)
- CCNA2 (cyclin A2)
- UBE2C (ubiquitin conjugating enzyme E2 C)
- DDIT4 (DNA damage inducible transcript 4)
- FABP7 (fatty acid binding protein 7)
- HSPA8 (heat shock protein family A (Hsp70) member 8)
